Gene list: LJP006 LNCAP 24H-BMS-387032-10
Species: Homo sapiens
Database: Enrichr library LINCS L1000 Chem Pert
Set type: genes differentially expressed after treatment with a drug or compound
Resource: https://clue.io/

Up-regulated or higher (87):
STC1, AKR1C3, EPCAM, CHI3L1, AQP3, PLBD1, RGS10, H1-2, FCGRT, SEPTIN6, EPHX1, WFDC2, F8, CHL1, ANPEP, LTBP1, GUSBP3, IFT57, KRT19, NQO2, CXCL8, CETN2, ANXA1, TGFB1, AKR1C1,
SPON1, ENO2, PDZD2, C5AR1, RIDA, SNX10, RBP1, G0S2, ALOX5AP, LTA4H, ADD3, CDKN1C, TRIB2, HLA-G, AKR1C2, TMEM45A, SERPING1, DENND2D, GRB14, SEL1L3, PLAGL1, RUBCNL, PCK1, LGALS3, EMP1,
OSBPL10, APOBEC3G, COL18A1, TUBA1A, SERPINE2, PHLDA1, HMGN5, FGFR3, MMP9, AGL, ANXA11, SERPINA5, FMO2, CPB1, LYN, MMP1, GPNMB, GSTA1, GSN, EREG, RNF167, TSPAN6, FABP4, ALOX5, AMFR,
CYBRD1, ENPP2, NR2F1, GPM6A, IFITM1, SH3BGRL, MPP1, ALDH5A1, PDGFC, RGCC, IGFBP2, TYROBP

Down-regulated or lower (64):
- XBP1 (X-box binding protein 1)
- PCNA (proliferating cell nuclear antigen)
- NUP85 (nucleoporin 85)
- CHORDC1 (cysteine and histidine rich domain containing 1)
- MYC (MYC proto-oncogene, bHLH transcription factor)
- NET1 (neuroepithelial cell transforming 1)
- CDKN1B (cyclin dependent kinase inhibitor 1B)
- DAG1 (dystroglycan 1)
- MAPK6 (mitogen-activated protein kinase 6)
- S100A7 (S100 calcium binding protein A7)
- NGDN (neuroguidin)
- CANT1 (calcium activated nucleotidase 1)
- CCNG2 (cyclin G2)
- HPGD (15-hydroxyprostaglandin dehydrogenase)
- SRC (SRC proto-oncogene, non-receptor tyrosine kinase)
- SLC38A2 (solute carrier family 38 member 2)
- NFIB (nuclear factor I B)
- JCHAIN (joining chain of multimeric IgA and IgM)
- ADGRG6 (adhesion G protein-coupled receptor G6)
- NUP62 (nucleoporin 62)
- SEH1L (SEH1 like nucleoporin)
- PRPF4 (pre-mRNA splicing tri-snRNP complex factor PRPF4)
- DNAJB1 (DnaJ heat shock protein family (Hsp40) member B1)
- H2AX (H2A.X variant histone)
- ASS1 (argininosuccinate synthase 1)
- LIMCH1 (LIM and calponin homology domains 1)
- BAG3 (BAG cochaperone 3)
- VGLL4 (vestigial like family member 4)
- AKAP1 (A-kinase anchoring protein 1)
- HSPH1 (heat shock protein family H (Hsp110) member 1)
- PIP4K2B (phosphatidylinositol-5-phosphate 4-kinase type 2 beta)
- DDIT4 (DNA damage inducible transcript 4)
- AFF1 (ALF transcription elongation factor 1)
- ATP1B1 (ATPase Na+/K+ transporting subunit beta 1)
- BLCAP (BLCAP apoptosis inducing factor)
- NFKBIA (NFKB inhibitor alpha)
- MED17 (mediator complex subunit 17)
- USP22 (ubiquitin specific peptidase 22)
- UBE2G1 (ubiquitin conjugating enzyme E2 G1)
- TXLNA (taxilin alpha)
- B3GNT1
- KEAP1 (kelch like ECH associated protein 1)
- IMP3 (IMP U3 small nucleolar ribonucleoprotein 3)
- MAT2A (methionine adenosyltransferase 2A)
- CCNB1 (cyclin B1)
- RNMT (RNA guanine-7 methyltransferase)
- CEBPA (CCAAT enhancer binding protein alpha)
- CKS2 (CDC28 protein kinase regulatory subunit 2)
- IGHM (immunoglobulin heavy constant mu)
- TBX3 (T-box transcription factor 3)
- CNOT7 (CCR4-NOT transcription complex subunit 7)
- SEC24B (SEC24 homolog B, COPII component)
- TOB1 (transducer of ERBB2, 1)
- CCNA2 (cyclin A2)
- KHDC4 (KH domain containing 4, pre-mRNA splicing factor)
- WDR82 (WD repeat domain 82)
- PLAC8 (placenta associated 8)
- FOXO3 (forkhead box O3)
- CDC20 (cell division cycle 20)
- TOMM70 (translocase of outer mitochondrial membrane 70)
- ATP6V1B2 (ATPase H+ transporting V1 subunit B2)
- CDC42EP4 (CDC42 effector protein 4)
- HSPA8 (heat shock protein family A (Hsp70) member 8)
- PPP3CA (protein phosphatase 3 catalytic subunit alpha)
